Organism: Homo sapiens
Source: Enrichr library RummaGEO DrugPerturbations 2025
Set type: genes differentially expressed after treatment with a drug or compound
Resource: https://rummageo.com/

Up-regulated or higher (1296):
A2ML1, AAMDC, ABCA1, ABCA5, ABCB7, ABCG1, ABCG5, ABHD12, ABI1, ABTB1, ACADM, ACADSB, ACBD3, ACD, ACP2, ACP3, ACP6, ACSM3, ACSS3, ACTMAP, ACTR10, ADAM9, ADCY4, ADGRF1, ADGRG1,
ADIRF, ADNP, ADPRHL1, ADRB1, ADRB2, ADSS2, AFDN, AFF1, AFF4, AFTPH, AGAP1, AGO4, AGPAT2, AHRR, AK9, AKAP1, AKAP12, AKR1A1, AKTIP, ALDH1A3, ALDH1L1, ALDH2, ALDH3B1, ALDH6A1, ALOX5AP,
ALPK1, AMOTL1, AMZ2, ANAPC16, ANKHD1-EIF4EBP3, ANKIB1, ANKRA2, ANKRD10, ANKRD13C, ANKRD33B, ANKZF1, ANO1, ANO2, ANXA6, AOC1, AP2A2, APBA3, APEX1, APLP2, APMAP, APOD, APP, APPBP2, APPL2, AQP3,
AQP7, ARFGEF1, ARFGEF2, ARFGEF3, ARHGAP12, ARHGAP27, ARHGAP32, ARHGEF2, ARHGEF6, ARRB1, ART5, ATF3, ATF6, ATG13, ATG14, ATM, ATOSA, ATP10B, ATP1A2, ATP2A3, ATP6V0A4, ATP6V1G1, ATP6V1G2, ATP7A, ATP8A1,
ATP8B1, ATP9A, ATXN3, ATXN7L1, AUH, AURKAIP1, AXIN2, B3GALT4, B3GNT7, BACE1, BARX2, BAZ2B, BBC3, BBS4, BBS9, BCAM, BCAR3, BCAS1, BCAS3, BCKDHA, BCL10, BCL11B, BCL2L11, BCL2L13, BCL6,
BCLAF3, BDKRB2, BECN1, BICRA, BICRAL, BKGD, BLNK, BLTP1, BMF, BMPR2, BOD1L1, BPNT1, BRD10, BRD3, BRIP1, BROX, BRPF3, BRWD3, BSDC1, BTBD3, BTBD8, BTG1, C11orf52, C11orf68, C11orf91,
C12orf76, C14orf93, C15orf40, C15orf62, C17orf113, C19orf33, C1orf116, C1RL, C2CD2L, C2CD5, C3orf18, C4orf33, C6orf132, C6orf89, CACNA1D, CALCOCO1, CALCOCO2, CALHM2, CAMLG, CAMSAP3, CANT1, CANX, CAPN1, CAPN13, CAPN2,
CAPNS1, CARD6, CARHSP1, CARMIL1, CASP9, CATSPERE, CBFA2T2, CBX7, CCDC120, CCDC127, CCDC149, CCDC28A, CCDC33, CCDC50, CCDC6, CCDC60, CCDC80, CCNDBP1, CCNG1, CCNG2, CCNI, CD164, CD2AP, CD55, CD7,
CD72, CD82, CD9, CDC50B, CDIPT, CDK13, CDK7, CDKN1B, CDR2L, CEL, CELF2, CELF5, CEP57, CES3, CFAP73, CFHR3, CFLAR, CGNL1, CHD6, CHIC2, CHMP1B, CHMP4C, CHMP5, CHST15, CIAO1,
CIB4, CIRSR, CISH, CITED2, CLCN6, CLDN3, CLDN4, CLDND1, CLMN, CLU, CMPK2, CMTM8, CNDP2, CNKSR1, CNPPD1, CNRIP1, COG3, COG5, COG6, COLEC10, COLEC11, COPA, COPB1, COQ8A, COX7A2L,
CPEB2, CPEB4, CPPED1, CRACR2B, CRB1, CRBN, CREB3L1, CREBRF, CRISP3, CRISPLD1, CRTAC1, CRY2, CRYAB, CSRNP1, CTBS, CTDSP2, CTNND1, CTNND2, CTSA, CTSD, CTSO, CTTNBP2NL, CUL7, CYB5D2, CYBRD1,
CYFIP2, CYLD, CYP4B1, CYTH3, DAB2, DAPP1, DAZAP2, DCAF10, DCAF11, DCLK2, DCP1B, DCTN1, DDR1, DDX59, DELE1, DENND11, DENND3, DENND4A, DENND4C, DHX40, DISP3, DLGAP4, DLL4, DMPK, DNAI4,
DNAJA2, DNAJB14, DNAJB2, DNAL4, DNPEP, DOP1B, DORIP1, DPH1, DPH5, DSCAM, DSG1, DSG2, DTX2, DUSP14, DUSP8, DVL2, DYM, EAPP, ECH1, EEF1AKMT3, EEF2, EFL1, EFNA1, EGF, EGFL7,
EHF, EIF2A, EIF2AK1, EIF2AK3, EIF2D, EIF3H, EIF4B, ELAPOR2, ELF3, ELOF1, ELP2, EML2, ENPEP, ENPP5, EPB41L1, EPHX2, EPX, ERAP1, ERBB2, ERBB3, ERBIN, ERC2, ERCC5, ERMAP, ERP27,
ESR1, ESRRA, ESYT2, ETFDH, ETHE1, ETS2, ETV3, ETV6, EVPL, EXOC1, EXOC3, EXOC4, EZH1, FAM110A, FAM120A, FAM149B1, FAM193A, FAM194C, FAM220A, FAM227B, FAM53A, FAR2, FARP1, FBXL3, FBXO32,
FBXO34, FBXW8, FCHO2, FCSK, FEM1B, FGF1, FGL2, FIG4, FLII, FMO4, FMO5, FNBP1, FNDC3A, FNIP1, FOSL2, FOXA3, FOXJ3, FOXN3, FOXO3, FOXO4, FOXP1, FRAT2, FRK, FRMPD1, FTL,
FUZ, FXYD3, FYCO1, G6PC2, GAA, GAB2, GABARAPL1, GADD45A, GADD45G, GALK2, GALM, GALNT15, GANC, GAREM1, GARIN1A, GATA6, GATAD1, GCC2, GGA3, GHDC, GINM1, GLB1, GLYAT, GMPR2, GNA13,
GNS, GOLGA2, GOLGA8B, GOLGB1, GOLPH3, GOLPH3L, GPATCH2L, GPBP1L1, GPNMB, GPR107, GPR108, GPR137B, GPR158, GPR37L1, GPRC5A, GPRC5B, GPX3, GRAMD1C, GRAMD4, GRB7, GRID1, GRM1, GRN, GSN, GSTA4,
GSTP1, GTF2IRD1, GTF2IRD2B, GTPBP10, H6PD, HADHB, HBP1, HDAC5, HEBP1, HEBP2, HELQ, HERC4, HERPUD1, HERPUD2, HEXA, HIBADH, HID1, HINFP, HINT3, HLA-DMA, HMOX1, HNF4G, HNMT, HOMER2, HOMEZ,
HPS1, HPS4, HS1BP3, HSD17B4, HSF1, HSP90B1, HYDIN, ICA1, IDH1, IDS, IFI6, IFIH1, IFNAR1, IFNLR1, IFT140, IGBP1, IKZF2, IL10RB, IL17RC, IL6ST, ILRUN, IMPACT, IMPDH2, INAVA, INHA,
INHBB, INO80B, INPP5D, INPP5K, INSR, IQGAP2, IRF6, IRS2, IRX2, IST1, ITM2B, ITPKC, ITPRID2, ITSN2, JAGN1, JAK1, JDP2, JMJD1C, JMY, JRKL, JUND, JUP, KCNJ11, KCNN4, KCTD18,
KCTD21, KCTD3, KDM3A, KDM3B, KDM4B, KDM5B, KDM7A, KEAP1, KHNYN, KIAA1143, KIAA1958, KICS2, KIF13B, KIF16B, KIZ, KLC4, KLF13, KLF3, KLF4, KLF5, KLF7, KLF9, KLHDC2, KLHL24, KLHL36,
KLHL38, KMT5B, KRABD2, KRCC1, KREMEN1, KRT40, KRT7, KRTAP3-1, LAMA5, LAMB1, LAMP2, LAPTM4A, LARS1, LDAF1, LDHD, LDLRAD1, LDLRAD4, LETMD1, LGR4, LIFR, LIMA1, LIMK2, LITAF, LMAN1, LMNA,
LMNB2, LMO2, LMO7, LNX1, LNX2, LOC102724428, LRCH3, LRP10, LRP11, LTA4H, LXN, LYPD1, LYPD3, LZTFL1, MACROD2, MAGI3, MAGIX, MAML3, MAP1LC3B, MAP2K5, MAP7, MARCHF10, MARCHF6, MARCHF8, MARK2,
MAU2, MAVS, MAX, MB, MBTD1, MBTPS1, MCCC1, MCCC2, MCM3AP, MEAF6, MED13L, MED15, MED23, MEF2D, METAP1D, METAP2, METTL23, METTL25B, MEX3B, MFAP3L, MFSD6, MGMT, MIA3, MIDEAS, MIEF2,
MIER1, MIGA1, MIMS2, MINDY4, MISP, MKRN1, MLC1, MLXIP, MMP1, MMP24, MMP7, MOAP1, MOB3A, MON1B, MORC3, MPP7, MPZ, MRPL13, MRPS18B, MSL2, MTFR1L, MTHFR, MTM1, MTMR12, MTMR3,
MTUS1, MUC1, MUC15, MXI1, MYH14, MYL12BP2, MYL2, MYO5B, MYO7A, MYOF, NACA, NAP1L1, NATD1, NAV2, NBEAL1, NBR1, NCK2, NCOA3, NCSTN, NDFIP2, NDST1, NEBL, NECAP2, NECTIN4, NEK7,
NEK9, NFE2L1, NFKB1, NFKBIL1, NFX1, NHLRC3, NINJ1, NLGN4X, NMD3, NME6, NMI, NMRK1, NOA1, NOB1, NOP53, NPC2, NR1D2, NR1H2, NR2F2, NSD3, NUCB1, NUCB2, NUDT16, NUDT4, NUFIP2,
NUMA1, NUP42, NYNRIN, OARD1, OAT, OBSL1, OCIAD1, OCLN, OGA, OR1L8, OR51I2, OR8H1, ORAI3, OS9, OSBPL9, OTUD1, OXLD1, OXR1, PABPC1, PACS1, PAIP2B, PAN3, PAPLN, PAQR7, PARD6B,
PARM1, PARP4, PARP8, PARS2, PATJ, PBX1, PBXIP1, PCDH1, PCM1, PCMTD1, PCMTD2, PDCD4, PDE5A, PDE7B, PDE8B, PDIK1L, PDK4, PDLIM5, PDZD2, PDZD8, PEDS1, PELI2, PER1, PER3, PEX6,
PFDN4, PGAP3, PGCKA1, PGM5, PHF20, PHF3, PHLDB3, PHLPP1, PIK3CA, PIK3IP1, PIKFYVE, PIM3, PINK1, PJA2, PKD1, PLA2G15, PLA2G4C, PLAAT2, PLAAT3, PLAGL1, PLAU, PLCB1, PLD2, PLD3, PLEKHA4,
PLEKHA6, PLEKHA7, PLEKHF1, PLEKHF2, PLEKHM1, PLEKHS1, PLXNB1, PLXNB2, PMP22, PMPCB, PMS2, PNKD, PNPLA2, PNRC1, POGZ, POLK, POLM, POLR1D, POU2F3, POU6F2, PPL, PPM1A, PPOX, PPP1R13L, PPP1R15A,
PPP2R3A, PPP2R5A, PPP3CB, PPTC7, PRCP, PRDM1, PRICKLE1, PRICKLE2, PRKAG2, PRKCH, PRKCZ, PRKG1, PRKG2, PROM1, PRPF38B, PRR15L, PRRG1, PRRG2, PSD3, PSD4, PSEN1, PSG5, PTER, PTGES, PTGR2,
PTK2, PTK2B, PTPN21, PTPN6, PTPRH, PTTG1IP, PUM2, PUS10, PWWP2B, PXDC1, PYGM, PYROXD1, QARS1, R3HDM2, RAB11A, RAB11FIP1, RAB11FIP4, RAB12, RAB13, RAB25, RAB3GAP1, RAB43, RAB5A, RAB5B, RAB9A,
RAG1, RALGDS, RAPGEF1, RAPGEF5, RASA4, RASGEF1B, RASSF3, RB1CC1, RBL2, RBM33, RBM47, RCOR3, REL, REPS2, RERE, RETREG2, RFX3, RGL2, RGPD1, RHBDL2, RHOBTB3, RHOU, RHOV, RHPN2, RICTOR,
RIN1, RIN2, RIOK3, RIPK1, RMND1, RMND5A, RMP64, RNF103, RNF13, RNF146, RNF152, RNF169, RNF19A, RNF214, RNF44, RNF7, RORC, RPL12, RPL13A, RPL14, RPL15, RPL3, RPL36A, RPL4, RPLP1,
RPS18, RPS21, RPS23, RPS25, RPS27, RREB1, RSF1, RTN2, RUBCN, RUSC2, RXRA, RXRB, S100A14, S100P, SAMD12, SAMD8, SAMD9, SAMD9L, SAMTOR, SARS1, SASH1, SBF2, SBNO2, SCAMP2, SCAPER,
SCGB1D2, SCN3A, SCNN1A, SCRN1, SDC4, SDCBP2, SDCCAG8, SEC31A, SECTM1, SEL1L, SELENBP1, SEMA3D, SEMA4C, SEMA4D, SEMA6A, SEMA6C, SEPTIN10, SEPTIN9, SERINC1, SERINC3, SERINC5, SERPINE1, SETDB1, SEZ6L2, SFTPA2,
SGSM3, SH2D3A, SH2D4A, SH3BGRL, SH3BP4, SH3BP5L, SH3GLB1, SH3YL1, SHTN1, SIDT2, SIL1, SIRT7, SKIC3, SLC15A1, SLC16A4, SLC1A2, SLC1A5, SLC20A2, SLC22A23, SLC25A24, SLC25A34, SLC25A6, SLC29A3, SLC2A1, SLC2A10,
SLC35B3, SLC35D2, SLC35E2B, SLC35H1, SLC38A1, SLC38A10, SLC39A1, SLC41A2, SLC44A2, SLC44A4, SLC44A5, SLC49A4, SLC52A3, SLC6A9, SLC7A8, SLC9D1, SLFN5, SLK, SLPI, SLTM, SLU7, SMAD2, SMARCAL1, SMCR8, SMIM14,
SMIM19, SMIM8, SMPDL3A, SNAP23, SNAPC1, SND1, SNTB1, SNX30, SNX33, SNX6, SORBS2, SORT1, SOS2, SOWAHC, SP100, SP8, SPATA13, SPATA7, SPDEF, SPG11, SPINT1, SPIRE1, SPIRE2, SPPL2A, SPSB3,
SPTLC3, SQSTM1, SRD5A3, SRGAP2, STAG2, STAG3, STARD13, STEAP3, STEAP4, STIM1, STK16, STK31, STK38, STN1, STRN3, STX3, STX5, STYXL2, SUCLG2, SUMF2, SUN1, SUN2, SUSD2, SUSD6, SWAP70,
SYAP1, SYBU, SYDE2, SYF2, SYMPK, SYNJ2, SYNPO2L, SYNRG, SYT1, SYTL4, SYTL5, TAB1, TAB3, TAC4, TACC1, TACC2, TAF8, TANC2, TAPT1, TAS1R3, TASOR, TAX1BP1, TBC1D15, TBC1D17, TBC1D2,
TBC1D23, TBC1D25, TBC1D5, TBC1D9, TBCEL, TBX19, TCAF1, TCEAL1, TCP11L2, TDRD7, TECPR2, TEP1, TESK2, TFAP2C, TGFBI, TGIF1, TGOLN2, THG1L, THNSL2, TIAM2, TIGD5, TIMP2, TINAGL1, TINCR, TINF2,
TIRAP, TJP2, TLE1, TM4SF1, TM6SF1, TMBIM1, TMC4, TMCO4, TMEM102, TMEM106B, TMEM123, TMEM127, TMEM158, TMEM165, TMEM184B, TMEM192, TMEM242, TMEM25, TMEM37, TMEM59, TMEM86A, TMEM94, TMF1, TMPRSS13, TMPRSS2,
TMPRSS3, TNFSF10, TNIP1, TNK1, TNS3, TOM1L1, TOM1L2, TOMM20, TOR4A, TOX4, TP53AIP1, TP53INP1, TP53INP2, TPRA1, TPRN, TPT1, TRAK1, TRAPPC6A, TRIL, TRIM4, TRIM56, TRIM66, TRIM8, TRIP4, TRIQK,
TRPM4, TSC1, TSC2, TSC22D3, TSC22D4, TSG101, TSLIG3C, TSNARE1, TSPAN10, TSPAN32, TSTD2, TTC31, TTC33, TTC36, TTC39A, TTC39B, TTC9, TUFT1, TUG1, TXNDC16, TXNIP, UACA, UBAP2, UBC, UBE2H,
UBE2J1, UBE3B, UBL3, UBXN6, UGT3A1, ULK1, USO1, USP53, USP8, VAMP8, VAPA, VMAC, VPS11, VPS35L, VPS37B, VPS39, VPS51, VPS52, VTCN1, WASF1, WASF2, WASHC2A, WASHC2C, WASL, WBP2,
WBP4, WDR11, WDR13, WDR19, WDR26, WDR45, WDR70, WDR81, WIPI1, WIPI2, WNT5B, WNT9A, WWC3, XBP1, XIAP, XPC, YEATS2, YIPF4, YPEL1, YPEL2, YPEL3, YPEL5, ZBTB10, ZBTB20, ZBTB26,
ZBTB38, ZBTB46, ZC2HC1A, ZC3H14, ZC3H6, ZC3H7A, ZCRB1, ZCWPW1, ZCWPW2, ZER1, ZFAND5, ZFP90, ZFYVE1, ZFYVE19, ZKSCAN1, ZMYM5, ZMYND8, ZNF112, ZNF12, ZNF148, ZNF16, ZNF160, ZNF165, ZNF185, ZNF197,
ZNF233, ZNF277, ZNF280D, ZNF282, ZNF292, ZNF34, ZNF358, ZNF362, ZNF391, ZNF394, ZNF395, ZNF404, ZNF451, ZNF490, ZNF497, ZNF516, ZNF517, ZNF524, ZNF541, ZNF550, ZNF552, ZNF558, ZNF561, ZNF572, ZNF578,
ZNF581, ZNF605, ZNF608, ZNF623, ZNF624, ZNF627, ZNF644, ZNF652, ZNF691, ZNF703, ZNF740, ZNF766, ZNF836, ZNF839, ZNF862, ZNFX1, ZNRF2, ZRANB3, ZSCAN30, ZXDA, ZYG11B

Down-regulated or lower (1773):
AADAT, AAGAB, ABCC3, ABCC4, ABCE1, ABCF1, ABCF2, ABCF2-H2BK1, ABLIM3, ABRACL, ACAD9, ACER3, ACLY, ACO1, ACOT7, ACOX2, ACSL1, ACTL6A, ACTR3, ACTR3B, ACTR5, ADAT2, ADCY5, ADCY8, ADGRE1,
ADGRL1, ADISSP, ADORA1, ADRM1, AEN, AGPAT5, AGTPBP1, AGXT2, AHCTF1, AHCY, AIFM1, AIFM2, AK2, AKIP1, AKIRIN1, AKR1B10, ALAS1, ALDOC, ALG3, ALG5, ALPK3, ALYREF, AMER1, AMIGO2, ANAPC7,
ANKFY1, ANKRD54, ANTKMT, ANXA1, AP1B1, AP1S1, AP1S2, AP1S3, AP2S1, AP3M2, APEH, API5, APLP1, APOBEC3H, APTX, ARF3, ARHGAP26, ARHGDIA, ARL5A, ARL8B, ARMC6, ARPC2, ARPC5L, ARV1, ASB9,
ASCC2, ASCC3, ASF1B, ASIC1, ASPH, ATAD2, ATAD3A, ATAD3B, ATAD5, ATAT1, ATG101, ATG16L1, ATG3, ATG4B, ATOX1, ATP13A1, ATP13A2, ATP1B3, ATP2A2, ATP5F1C, ATP5F1D, ATP5F1E, ATP5IF1, ATP5MC1, ATP5MC3,
ATP5MF, ATP5MK, ATP5PD, ATP6V0A2, ATP6V1F, AUP1, AURKA, AURKB, AZIN1, B3GALNT2, B4GALNT1, B4GALT2, BAG5, BAK1, BAZ1B, BCAP31, BCL2L12, BCL6B, BCL7B, BCS1L, BEND3, BHLHE40, BICDL1, BID, BLM,
BMP1, BMP6, BMS1, BOLA2-SMG1P6, BOLA2B, BOLA3, BOP1, BPNT2, BRCA1, BRCA2, BRD1, BRD7, BRD9, BRI3BP, BRIP1, BRIX1, BRMS1L, BTAF1, BTG3, BUD23, BZW1, BZW2, C11orf24, C11orf98, C12orf43,
C19orf47, C19orf53, C1orf216, C1orf52, C1QL1, C2CD2, C2orf69, C5orf22, CACNA1G, CACNA2D2, CACYBP, CALM1, CALM3, CALU, CAMK2N2, CAMTA1, CAPZB, CARD10, CARS2, CASP14, CASP8AP2, CBARP, CBFB, CBR1, CBX3,
CCDC106, CCDC124, CCDC137, CCDC138, CCDC167, CCDC28B, CCDC86, CCNA2, CCND1, CCND3, CCNE1, CCNE2, CCNH, CCNJ, CCNQ, CCNYL1, CCR7, CCSAP, CCT2, CCT5, CCT6A, CCT7, CCT8, CD320, CDC123,
CDC25A, CDC27, CDC45, CDC6, CDC7, CDCA4, CDCA5, CDCA7, CDK2, CDK2AP1, CDK4, CDK5RAP1, CDKN2A, CDKN2D, CENPL, CENPN, CENPO, CENPQ, CENPS-CORT, CENPW, CEP131, CEP43, CEP72, CEP78, CFAP157,
CFAP20, CFAP298, CHAC2, CHAF1A, CHAMP1, CHCHD1, CHCHD10, CHCHD2, CHCHD3, CHCHD6, CHD1, CHD1L, CHEK1, CHERP, CHID1, CHLSN, CHPT1, CHRNA5, CHST11, CHST14, CHSY1, CHUK, CIAO2B, CIAPIN1, CIC,
CINP, CIP2A, CKAP4, CKB, CKLF, CKS1B, CKS2, CLCA2, CLCN4, CLEC3A, CLMB, CLN6, CLPP, CLPTM1L, CLSPN, CLTB, CMC2, CMSS1, CNIH1, CNIH2, CNIH4, CNOT9, COA1, COA7, COASY,
COIL, COMMD2, COMMD4, COPE, COPRS, COPS2, COPS3, COPS6, COPS7B, COPS8, COPS9, COQ10B, COQ3, CORO1A, COX7B, CPAP, CPSF3, CPT1C, CRCP, CRELD2, CRKL, CRYBG2, CS, CSE1L, CSMD2,
CSPG5, CSTF2, CSTF3, CSTPP1, CTPS1, CTU2, CTXN1, CUL1, CUL2, CWC15, CWC27, CYB5A, CYB5B, CYCS, CYP4F22, CYP51A1, DAGLA, DAZAP1, DBF4, DBF4B, DCAF13, DCK, DCLRE1B, DCPS, DCTD,
DCTN5, DCTPP1, DCUN1D4, DCUN1D5, DDHD1, DDIAS, DDTL, DDX10, DDX11, DDX18, DDX19A, DDX20, DDX24, DDX3X, DDX41, DDX47, DDX52, DDX55, DDX56, DEF8, DENR, DESI2, DFFA, DGAT2, DGCR8,
DHCR24, DHCR7, DHFR, DHODH, DHRS11, DHRS13, DHRS2, DHX15, DHX16, DHX29, DHX34, DHX36, DIPK1A, DIS3L, DKC1, DLAT, DLG1, DMD, DNA2, DNAH14, DNAH17, DNAJB11, DNAJC11, DNAJC2, DNAJC25,
DNAJC8, DNAJC9, DNAL1, DNM1L, DNMT1, DNMT3B, DNPEP, DNPH1, DOHH, DOK4, DOK7, DOLK, DONSON, DPCD, DPEP3, DPF1, DPH2, DPH3, DPM1, DPM2, DRAP1, DSCC1, DTL, DTYMK, DUS1L,
DUS4L-BCAP29, DUSP3, DUSP7, DUSP9, DYNLL2, DYNLT2B, E2F1, E2F2, E2F3, E2F7, E2F8, EBNA1BP2, ECD, ECE1, EDF1, EEF1AKMT4, EEF1E1, EEF2KMT, EFR3B, EGLN3, EHD3, EIF1AX, EIF2B1, EIF2B2, EIF2B3,
EIF2S1, EIF3B, EIF3I, EIF3J, EIF3K, EIF4E, EIF4E2, EIF4G2, EIF5, EIF5A2, EIF5AL1, EIF5B, EIPR1, ELAVL1, ELFN2, ELOC, ELOF1, ELOVL5, ELOVL6, EMC1, EMC7, EMC8, EMC9, EME1, EML4,
ENTR1, EPCAM, EPGN, EPHA1, EPHA2, EPHA4, EPHX1, EPOP, EPS15L1, EPX, ERAL1, ERCC6L, ERCC8, ERH, ESCO2, ETF1, ETV1, ETV4, EVI5L, EVL, EXO1, EXOC5, EXOG, EXOSC2, EXOSC3,
EXOSC4, EXOSC8, EXOSC9, EZH2, F12, FAAP100, FABP5, FAH, FAM111B, FAM133B, FAM162A, FAM174C, FAM199X, FAM219A, FAM222A, FAM222B, FAM241A, FAM241B, FANCA, FANCB, FANCD2, FANCI, FARP2, FARSA, FARSB,
FASTKD1, FASTKD2, FASTKD3, FASTKD5, FAXC, FBXO22, FBXO27, FBXO5, FDFT1, FDPS, FDX1, FDX2, FEN1, FEZ2, FIBP, FIGNL1, FIS1, FKBP1A, FKBP3, FKBP5, FLAD1, FMNL3, FOSL1, FOXRED1, FOXRED2,
FST, FTSJ1, FUBP1, FUCA2, FURIN, FUT4, FXN, FXR2, FYN, FZD4, FZD9, GADD45GIP1, GALE, GALNT18, GAR1, GART, GCH1, GCSH, GEMIN2, GEMIN4, GEMIN5, GET3, GFM1, GFUS, GINS1,
GINS2, GINS3, GINS4, GLB1L2, GLDC, GLMN, GLO1, GLRX5, GLYR1, GMFB, GMNN, GMPPB, GMPS, GNA11, GNA12, GNAZ, GNE, GNG5, GNL2, GNPNAT1, GOLT1A, GOLT1B, GOSR2, GOT2, GPATCH4,
GPN1, GPR137, GPRIN1, GPS1, GRB2, GRK6, GRPEL1, GRSF1, GRWD1, GSPT1, GSTCD, GTF2A2, GTF2E2, GTF2F2, GTF2H3, GTF2H4, GTPBP3, GTPBP4, GUCY1A2, GUK1, GYS1, H2AX, H2AZ1, H4C15, HACD2,
HAGHL, HARS1, HAS3, HASPIN, HAUS2, HAUS3, HAUS6, HAUS7, HBS1L, HCCS, HDAC2, HDAC3, HEATR3, HELLS, HES4, HES6, HIC2, HIGD1A, HMBS, HMCES, HMGB1, HMGB3, HMGN1, HMGXB3, HMOX2,
HNRNPA2B1, HNRNPA3, HNRNPAB, HNRNPR, HPCAL1, HPRT1, HRAS, HSBP1, HSD17B10, HSD17B12, HSPA12A, HSPA14, HSPA4, HSPA4L, HSPA9, HSPD1, HYAL2, HYOU1, IARS1, ICMT, ICOSLG, IDH3A, IDH3B, IDH3G, IDI1,
IFRD2, IFT122, IFT57, IFT81, IGFBP6, IGSF8, IL13RA1, IL22RA2, ILF2, IMMT, IMP4, IMPDH1, INAFM2, INCENP, ING3, INSIG1, IPO9, IPPK, IQCC, IQGAP1, IRAK1, IRF3, ISG20L2, ITGAE, ITM2C,
JMJD6, JPH1, JPT1, KAT2A, KATNB1, KBTBD8, KCNJ12, KCNS3, KDELR2, KDELR3, KDM1A, KDM2B, KIAA0930, KIF18B, KIF1C, KIF3B, KIF5B, KIFBP, KIFC1, KLC3, KLHL13, KLHL18, KLHL5, KMT5A, KPNA3,
KPNA4, KPTN, KREMEN2, KRR1, KRTCAP2, KTI12, KXD1, KYAT3, L3MBTL2, LAGE3, LAPTM4B, LAS1L, LBR, LDHA, LDHB, LDLR, LDLRAD3, LEPROTL1, LGALSL, LHFPL6, LIMK1, LIN28B, LIN52, LIPG, LLPH,
LMBR1, LMNB1, LMNB2, LOC112694756, LONP1, LPAR2, LPCAT2, LPIN2, LRIG1, LRP3, LRP8, LRPAP1, LRR1, LRRC45, LRRC59, LRRC73, LRWD1, LSG1, LSM10, LSM2, LSM4, LSM5, LUZP1, LY6D, LYAR,
LYNX1, LZIC, MAD2L2, MAEA, MAGEA12, MAGEA6, MAGOHB, MAIP1, MAK16, MALL, MALSU1, MAP2K3, MAP3K20, MAP3K6, MAP3K7, MAP4K2, MAP7D2, MAPK1IP1L, MAPK8IP1, MAPK9, MAPKAP1, MAPKAPK5, MAPRE1, MARCKSL1, MARS2,
MAST2, MBD4, MCM10, MCM3, MCM5, MCM6, MCM7, MCM8, MCMBP, MCRIP2, MCRS1, MCUB, MDFIC, MECR, MED19, MED22, MED27, MED4, MELK, MEMO1, METTL21A, METTL6, METTL8, METTL9, MFHAS1,
MFSD2A, MGAT5, MGAT5B, MGST1, MICOS10, MIMS1, MIURF, MIX23, MLF2, MLST8, MMD, MOB1B, MOB4, MORF4L2, MPC1, MPDU1, MPHOSPH10, MPHOSPH6, MPP2, MPP3, MPV17L2, MPZL1, MPZL2, MRAS, MRI1,
MRM2, MRPL1, MRPL11, MRPL12, MRPL13, MRPL14, MRPL16, MRPL17, MRPL18, MRPL19, MRPL20, MRPL21, MRPL30, MRPL34, MRPL35, MRPL36, MRPL37, MRPL39, MRPL4, MRPL42, MRPL44, MRPL47, MRPL48, MRPL49, MRPL50,
MRPL9, MRPS11, MRPS15, MRPS16, MRPS18C, MRPS22, MRPS23, MRPS25, MRPS31, MRPS35, MRS2, MRTO4, MS4A6A, MSH2, MSH6, MSI2, MSL1, MSMO1, MSTO1, MT1A, MTA2, MTFR1, MTFR2, MTHFD1L, MTLN,
MTMR6, MTPN, MTRF1L, MTRR, MTSS1, MYBBP1A, MYBL2, MYCBP, MYO19, MYO1E, MZT1, NAA10, NAA15, NAA35, NAA40, NAA50, NABP2, NACC1, NAE1, NAGK, NAP1L4, NAT8, NAXE, NBPF1, NCAPD3,
NCAPG2, NCAPH2, NCBP2, NCLN, NCS1, NDC1, NDUFA10, NDUFA11, NDUFA3, NDUFA9, NDUFAB1, NDUFAF2, NDUFAF4, NDUFAF5, NDUFAF8, NDUFB6, NDUFB7, NDUFS5, NDUFS6, NDUFS8, NDUFV2, NEDD8, NEK6, NES, NETO1,
NETO2, NGDN, NGRN, NHP2, NIP7, NIPA1, NIPAL1, NLRP2B, NME1, NMT2, NOC2L, NOC3L, NOC4L, NOCT, NOL10, NOL11, NOL12, NOL7, NOL8, NOLC1, NOM1, NOP16, NOP2, NOP56, NOP58,
NOP9, NOX5, NPHP4, NPM3, NPPC, NPR2, NPRL3, NRAS, NREP, NSFL1C, NSMF, NSUN2, NSUN5, NT5C3A, NT5C3B, NT5DC2, NTAQ1, NTMT1, NUDC, NUDT1, NUDT15, NUDT5, NUP107, NUP153, NUP155,
NUP188, NUP205, NUP50, NUP58, NUP62, NUP85, NUP93, NUS1, NUTF2, NXPH4, NXT1, OAF, OAZ1, OBI1, OCRL, OGFOD1, OGFRL1, OGG1, OIP5, OPLAH, ORAI1, ORC5, ORC6, ORMDL2, OSBPL6,
OSTM1, OTUB1, OTUD3, OTUD6B, OXNAD1, P4HA2, PA2G4, PABPC4L, PABPN1, PAFAH1B3, PAICS, PAK1IP1, PAK4, PALS2, PANK4, PANX1, PAQR4, PARD6G, PARK7, PARL, PARP2, PAXX, PBX3, PCBD1, PCBP4,
PCED1B, PCMT1, PCNA, PCSK7, PDAP1, PDCD10, PDCD2, PDCD2L, PDCD5, PDE10A, PDE12, PDE8A, PDIA5, PDIA6, PDPK1, PDRG1, PDS5A, PDSS1, PDXK, PDXP, PDZD2, PES1, PEX13, PEX3, PFDN6,
PFKFB2, PFKL, PFN1, PFN2, PGAM4, PGAM5, PGBD1, PGK1, PGP, PGRMC1, PHB1, PHF10, PHF5A, PHLDA2, PHTF1, PHYHIP, PIAS2, PIDD1, PIGW, PIP4K2C, PIP4P2, PITHD1, PITPNA, PITPNB, PKM,
PKMYT1, PKN1, PLBD2, PLCG1, PLCXD1, PLEK2, PLEKHG3, PLEKHO2, PLIN4, PLK4, PLOD1, PLOD2, PLOD3, PLPP3, PLPP6, PLPPR2, PLXDC2, PLXNA1, PLXND1, PMPCA, PNN, PNO1, PNPT1, PODXL2, POLD1,
POLD2, POLD3, POLDIP2, POLE2, POLE3, POLGARF, POLK, POLR1B, POLR1G, POLR2C, POLR2D, POLR2E, POLR2G, POLR2H, POLR2I, POLR2K, POLR2L, POLR3F, POLR3G, POLR3H, POLR3K, POMGNT1, POMGNT2, POMP, POP5,
POP7, PPA2, PPIB, PPIC, PPIF, PPIH, PPIL1, PPIL3, PPM1F, PPM1G, PPP1CA, PPP1R8, PPP2CA, PPP2R2A, PPP2R2D, PPP4C, PPP5C, PPY, PRCC, PRDX2, PRDX4, PRELID1, PRIM2, PRKCA, PRMT1,
PRMT3, PRMT5, PRMT9, PRNP, PRORP, PROSER1, PRPF19, PRPF3, PRPF31, PRPF38A, PRPF40A, PRRT3, PRTG, PRXL2B, PSAT1, PSIP1, PSMA1, PSMA2, PSMA3, PSMA4, PSMA5, PSMA6, PSMA7, PSMB2, PSMB3,
PSMB6, PSMC3, PSMC3IP, PSMC4, PSMD1, PSMD11, PSMD12, PSMD13, PSMD14, PSMD2, PSMD7, PSMD8, PSME3, PSME3IP1, PSMG1, PSMG3, PTCD3, PTDSS1, PTGER2, PTGES2, PTP4A2, PTPMT1, PTPN1, PTPN11, PTS,
PUF60, PUS7L, PUSL1, PVR, PWP2, PXMP2, PYCR3, PYDC1, QSOX2, R3HDM1, RAB23, RAB5IF, RAB8A, RABEP1, RABL6, RAD18, RAD54L, RAN, RANBP1, RANGAP1, RAPGEF3, RARS1, RASGRF1, RASL11B, RASSF8,
RAVER1, RBBP8, RBL1, RBM12, RBM14-RBM4, RBM25, RBM8A, RBX1, RCL1, RDH11, RDX, RECQL4, RELT, REX1BD, REXO2, RFC2, RFC3, RFC4, RFC5, RFT1, RFWD3, RFX2, RGPD3, RGS16, RGS20,
RHBDD2, RHNO1, RHOBTB2, RHOT2, RINT1, RIOK1, RIOX1, RNASE7, RNASEH1, RNASEH2A, RNASEH2C, RNF138, RNF4, RNF8, RNGTT, ROMO1, RPAP3, RPF2, RPIA, RPL26L1, RPL35, RPL36AL, RPL39L, RPL7L1, RPN1,
RPP25, RPS26, RPS6KA4, RPS6KB2, RPUSD2, RRAD, RRM1, RRM2, RRN3, RRP12, RRP36, RRP9, RSPO2, RSU1, RTCB, RTEL1, RTN4, RTN4IP1, RTN4R, RTRAF, RTTN, RUNX3, RUVBL1, RUVBL2, RWDD1,
RYBP, RYK, S100A8, S100A9, S1PR3, SAC3D1, SAE1, SAMD1, SAMD10, SAMHD1, SAP130, SAPCD2, SARNP, SART3, SASS6, SBK1, SCAF1, SCAMP3, SCAMP5, SCD, SCLY, SCML2, SDC3, SDF2L1, SDHAF3,
SDHB, SEC13, SEC61B, SEH1L, SELENOK, SEM1, SEMA3G, SENP3, SEPHS1, SEPTIN11, SEPTIN6, SEPTIN8, SERPINA2, SERTAD1, SERTAD4, SETD4, SF3A3, SF3B2, SF3B6, SFXN5, SGK1, SGPP2, SH3D19, SH3KBP1, SH3PXD2B,
SHCBP1, SHISA5, SHISA9, SHMT1, SHMT2, SHOC1, SHPK, SIGMAR1, SIRAL1, SIVA1, SKA2, SKIC8, SLC16A1, SLC16A10, SLC19A1, SLC20A1, SLC23A1, SLC25A10, SLC25A11, SLC25A15, SLC25A21, SLC25A22, SLC25A25, SLC25A28, SLC25A32,
SLC25A33, SLC25A35, SLC25A39, SLC25A44, SLC26A2, SLC26A6, SLC27A4, SLC27A5, SLC29A1, SLC29A2, SLC2A6, SLC31A1, SLC33A2, SLC35A4, SLC35B1, SLC35B2, SLC35B4, SLC35F2, SLC36A4, SLC38A12, SLC38A3, SLC39A14, SLC39A7, SLC41A1, SLC45A3,
SLC45A4, SLC46A1, SLC48A1, SLC4A7, SLC52A2, SLC67A1, SLC71A2, SLC7A8, SLC9A7, SLCO4A1, SLFN13, SLIRP, SLITRK5, SMAD5, SMAP2, SMARCA4, SMARCB1, SMARCE1, SMC4, SMC6, SMIM12, SMIM13, SMIM7, SMNDC1, SMPD2,
SMPD4, SMYD2, SNAI1, SNAPC2, SNRNP25, SNRNP40, SNRPA1, SNRPB, SNRPD2, SNRPD3, SNRPF, SNRPG, SOAT2, SOCS4, SORD, SOWAHD, SPAG1, SPAG5, SPATA17, SPATA2, SPATA33, SPATS2, SPC24, SPC25, SPCS1,
SPDL1, SPIDR, SPRED1, SPRTN, SPRY4, SQLE, SRCIN1, SRFBP1, SRP19, SRPK1, SRPRA, SRRM1, SRRM4, SRRT, SRSF1, SRSF10, SRSF2, SRSF3, SRSF4, SRSF7, SRXN1, SS18L2, SSBP1, SSNA1, SSR1,
SSR3, SSX2IP, STC1, STIL, STIP1, STK39, STMN3, STUB1, SUB1, SUCLG1, SULT2B1, SUOX, SUPT7L, SUV39H1, SUV39H2, SUZ12, SYNCRIP, SYPL1, SZRD1, TAC4, TAF10, TAF13, TAF1A, TAGLN2, TANGO6,
TAOK2, TARDBP, TASOR2, TBC1D30, TBC1D31, TBL2, TBPL1, TCF15, TCF19, TCF7L2, TCL1B, TCOF1, TCP1, TCTN2, TDG, TEAD4, TEDC1, TEDC2, TENT4B, TENT5C, TFAP2E, TFDP1, TFG, TFRC, THAP12,
THAP7, THOP1, THUMPD2, TIA1, TICRR, TIFA, TIGAR, TIMCC, TIMELESS, TIMM10, TIMM13, TIMM17A, TIMM22, TIMM23, TIMM44, TIMM50, TIMM8B, TIPIN, TLCD1, TMA7, TMEM106C, TMEM107, TMEM109, TMEM121, TMEM126A,
TMEM138, TMEM147, TMEM14B, TMEM160, TMEM178B, TMEM191B, TMEM201, TMEM214, TMEM237, TMEM243, TMEM41A, TMEM63C, TMEM70, TMEM97, TMPO, TMX1, TMX2, TNFRSF12A, TNFSF13, TOE1, TOMM22, TOMM34, TOMM40, TOMM40L, TOMM5,
TOP1, TOP3A, TOR3A, TP53RK, TPCN2, TPD52L1, TPI1, TPM3, TPST1, TRA2B, TRAP1, TRAPPC1, TRAPPC3, TRIB2, TRIM16, TRIM36, TRIM45, TRIM5, TRIM55, TRIP13, TRMT10C, TRMT6, TRMT61A, TRMU, TRNT1,
TRUB1, TSC22D2, TSEN15, TSLIG1, TSLIG3A, TSPAN33, TSPYL2, TSPYL4, TSR1, TSSC4, TSTD1, TTC13, TTF2, TTL, TTLL12, TTYH2, TUBA1A, TUBA1B, TUBA1C, TUBA4A, TUBB, TUBB2A, TUBB4B, TUBB6, TUBG1,
TUBGCP3, TUBGCP4, TUBGCP5, TUSC2, TXLNG, TXN2, TXNDC12, TXNDC17, TXNDC9, TXNL4A, TYMS, TYW5, U2AF1, U2AF2, UBA2, UBA3, UBA6, UBAC1, UBAP2L, UBASH3B, UBE2A, UBE2D2, UBE2E1, UBE2F, UBE2I,
UBE2K, UBE2L3, UBE2M, UBE2N, UBE2S, UBE2T, UBE2V2, UBL4A, UBL5, UBP1, UBQLN4, UBXN2A, UCHL3, UCHL5, UCK2, UGGT2, UHRF1, ULBP3, UMPS, UNG, UPP1, UQCC2, UQCC4, UQCRC2, UQCRFS1,
UQCRQ, URB2, URGCP, URM1, UROS, USB1, USP1, USP14, USP18, USP4, USP5, UTP11, UTP15, UTP4, UTP6, UVRAG, UXS1, VAC14, VARS1, VDAC1, VDAC2, VDR, VKORC1, VKORC1L1, VMA21,
VPS26B, VPS45, VPS53, VPS72, VRK1, VTA1, WARS1, WBP11, WDHD1, WDR1, WDR12, WDR4, WDR62, WDR74, WDR76, WDR77, WNT7B, WRAP53, WTAP, XPO1, XPO5, XPO6, XPO7, XRCC2, XRCC3,
XRCC5, XXYLT1, XYLT2, YAF2, YARS2, YBX1, YBX3, YIF1A, YIF1B, YKT6, YWHAB, YWHAG, YWHAH, YWHAQ, ZBTB8A, ZC3H15, ZC3H18, ZDHHC14, ZDHHC18, ZDHHC3, ZFR, ZHX2, ZMPSTE24, ZNF215, ZNF267,
ZNF273, ZNF276, ZNF35, ZNF367, ZNF410, ZNF473, ZNF511, ZNF532, ZNF584, ZNF593, ZNF618, ZNF668, ZNF689, ZNF695, ZNF774, ZNF789, ZNF92, ZNHIT1, ZSCAN5A, ZUP1, ZW10, ZWILCH, ZWINT

Gene set: GSE160001,GSE160670 0 V 2 LAPATINIB HUMAN
Study: GSE160001, GSE160670
